Specimens Exposed Ahr Agents GSE48843 3
Homo sapiens, Enrichr library RNAseq Automatic GEO Signatures Human

Study: GSE48843
Set type: genes differentially expressed between conditions of a GEO RNA-seq study

Up-regulated or higher (250):
A2ML1, AC005682.6, AC024592.12, AC079250.1, AC141586.5, ACSL5, AFG2B, AIRIM, AL590235.1, ALAS2, ANKLE1, ANKRD22, ARL8B, ASIC1, ATAD3B, ATF4, ATP1B3, ATXN2L, BDP1, BTBD18, BTBD6P1, CA5BP1, CALML4, CATSPERQ, CCDC137,
CCNB1IP1, CCNL1, CDK5R1, CEBPG, CH17-385C13.2, CHAC1, CISD1, CLK2, CNR2, CRLF1, CTA-246H3.11, CTC-281F24.3, CTC-484M2.1, CTC-575D19.1, CTD-2132N18.3, CTD-2318O12.1, CTD-2369P2.12, CXCR3, CYP1A1, CYP1B1, CYP4A11, DDX55, DHDDS, DPP7, EEF1A1,
EEF1B2, EEF1D, EEF2, EIF2S3, EIF4B, EIF5AL1, ELMO3, EMC1, EME2, ENTR1, EPB41L4A, FAM135A, FAM156A, FASN, FKBP11, FTL, FUCA1, GAD1, GLIS2, GPN2, GPR183, GPS2, GRIA1, GZMB, GZMH,
HNRNPA1P7, HP, HPS1, IQCB1, ITIH5, KCNE1, KCP, KHDC4, KIR2DL4, KIR3DL2, KLHDC4, LACC1, LETMD1, LHFPL6, LINS1, LMBRD2, LPAR2, LRPPRC, LRRC58, LRRC75A, LSM8, LTAP1, LY6G5B, MAPKAPK5, MCFD2,
MCMDC2, MCOLN1, MDN1, MGAM2, MPV17, MRPS25, MRRF, MS4A10, MSTO2P, MTHFD2, MTRR, NAP1L1, NAT9, NDOR1, NEIL1, NGDN, NHLH1, NLRP12, NME1-NME2, NOP2, NPIPA1, NPL, NUFIP2, NUP42, OXA1L,
PABPC1, PABPN1, PALB2, PCK2, PFDN5, PGBD5, PHGDH, PHKG2, PKD1, PLBD2, PLIN4, PMAIP1, PNN, POM121, POM121C, POU5F1, PRKRIP1, PRR22, PRR3, PRR4, PRSS12, PSAT1, PTP4A1, PTRH2, PUS1,
QPCTL, RABGGTB, RER1, RHBDD3, RHOT2, RP11-120B7.1, RP11-183G22.1, RP11-20O24.4, RP11-315D16.2, RP11-435I10.4, RP11-534L20.4, RP11-572P18.1, RP11-61N20.3, RP11-864I4.1, RP3-337H4.6, RPAIN, RPL11, RPL12, RPL13A, RPL13AP6, RPL13AP7, RPL14, RPL17, RPL21, RPL21P119,
RPL22, RPL24, RPL27A, RPL3, RPL30, RPL35A, RPL38, RPL5, RPL7, RPL7A, RPLP0, RPLP0P2, RPLP2, RPS13, RPS16, RPS17, RPS19, RPS2, RPS23, RPS25, RPS27, RPS27A, RPS3, RPS4X, RPS6,
RPS7, RPS8, RPS9, RPSAP18, RRN3P1, SDAD1, SELENOI, SENP3-EIF4A1, SEPTIN10, SERPINB2, SH3D19, SLC3A2, SMARCE1P6, SNHG32, SOCS4, SOWAHC, SPAG4, SPRED3, SYCE2, TAOK2, THBS1, TIMM10, TIMM44, TIMM8A, TIPARP,
TMED4, TMEM120B, TMEM161B, TNPO2, TRAPPC2L, TRMT2A, TRMU, TRPM7, TSSK5P, TXLNA, UBE2FP3, UBE2G2, UPF3A, UQCC1, USP36, VARS2, VDAC2, VEGFA, VN1R42P, ZCCHC8, ZDHHC6, ZNF121, ZNF276, ZNF398, ZSWIM5

Down-regulated or lower (250):
MXD4 RHBDF1 AC093642.5 HERPUD2 RAB40B TCP11L2 CABIN1 TMEM164 CREBRF MYO18A MAF1 PAIP2 ATG2A ZNF212 BBS9 BCR CCNDBP1 CREB3L4 CCDC91 LTB BRD3 INPP5K ULK1 OAF RAPGEF3
BCAM AHDC1 RARB PYCARD MKRN1 ITPKB ING4 ZNF362 CLASP1 TAX1BP1 MAPRE2 RP11-729L2.2 DHX40 YPEL3 PBXIP1 SEMA4D SDAD1P1 BTN3A1 NIPAL3 CBX7 PTTG1IP MAST4 DPH1 OGA ZNF740
LCP2 LASP1 CYTH2 SLU7 WDR48 FAM30B WIPI2 EIF4EBP3 TMEM59 KLHDC2 ATG2B WDR45 PDCL KLC4 ZNF792 BCL2 ETV5 FBXO33 HPS3 NR1D2 GYG2 KAT6B CLIP2 TMEM50A ATG13
ANKZF1 BSDC1 TSPAN17 ABTB1 CRIPT KLHDC3 RHEBL1 SV2A ZBTB20 IL3RA TRANK1 UBALD1 SCAMP1 CBR4 NATD1 AUH KDM5B TBC1D15 CILK1 PPM1F CHMP1B ANKRA2 ZFTRAF1 LIMK1 ZER1
SIGIRR OTUD5 RNASEL CPHL1P FAM117A COG6 FOXO4 CRBN TRIB1 CRNKL1 RNF123 YPEL2 PIK3CG MAT2B NIPSNAP1 FBXW4P1 IFT20 FRMD4B YIPF3 KLHL6 FAR2 DDAH2 MARF1 HIBADH GGT5
PTPRC CITED2 MOB2 COQ8A ADD1 KIAA0586 ZBTB8A RPS6KA5 CDC42SE2 GJD3 RIPOR2 PTGES3L-AARSD1 PDK2 DCAF12 ARRB1 ERG SPIN1 BCAS3 ZSCAN26 AAMDC STX5 FAM131A BTBD8 ZBTB46 ERLEC1
CARD8 SPINT2 EAPP WDTC1 ZC3H13 CHIC2 SYF2 BST1 ERGIC1 MBNL2 KIZ GOLPH3L POF1B CCPG1 CTSF EHD3 REPS2 TMEM71 IK SPTBN1 RALBP1 MAGED2 RNF44 UBALD2 HAGH
RB1CC1 PAPSS1 CASTOR1 CIRSR PINK1 FRAT2 TCTA H3-3A SEPTIN6 ATG14 PDCD4 IKZF5 CARD6 PNPLA8 AGAP2 ACSF2 DCAF8 DEPTOR KIFC3 PDHB KLHL24 BTD RTN2 RMND5A TOP2B
ASF1A YPEL5 JADE2 TMTC4 CBFA2T3 CALCOCO1 MMRN1 STAT5A RXRB PHF21A AIF1 NBR1 SNAP23 PRKD2 NUB1 CCDC107 MAPK8 EPS15 CCDC117 MBTPS1 TPRG1L GAS2L1 RNF125 FBXL20 CD69
AKR1C3 SERINC3 DOK4 TRMT1L ARID5B PCMTD1 BBX HBP1 CCDC28A PMF1 MAML3 RP11-335G20.7 OCIAD2 BCKDHA BBC3 FOXK1 NHLRC4 FRAT1 XBP1 CNST NICOL1 WDFY2 FAM117B FAABTP SPSB3
